Organism: Homo sapiens
Source: Harmonizome dataset CMAP Signatures of Differentially Expressed Genes for Small Molecules
Set type: small molecule perturbation
Association: gene-small molecule associations by differential expression of gene following small molecule perturbation
Measurement: gene expression by microarray

Increased expression (99):
ZNF254, EFR3B, ETS1, TMT1A, KDM4B, PDE2A, MADCAM1, SLC2A9, STON1, DIAPH2-AS1, DOCK5, STUM, EDA, CEACAM3, PDE10A, GCNT1, LUZP4, PACS1, FCAR, LRCH1, SCN10A, PDE4D, KCTD17, PLD1, PAIP2B,
DCT, RPL35A, MED25, OSGIN2, RCN3, VWA5A, MAN2A2, ADORA1, NAALAD2, ZBED2, TRIO, PKD1L1-AS1, ANXA10, MFAP3, COQ8B, VAMP5, STK24, FPR1, CEACAM6, RANBP1, KSR1, NCAPH2, CROCC, NRCAM, PMCHL1,
NFKBIL1, TMPRSS3, SCN1B, KCNJ5, TPSAB1, CDKL1, CBLIF, UBE2B, NDUFAF5, PRELID3A, GK, HSD17B6, INSL4, SAYSD1, RIF1, TRMT1, PNLIPRP2, BCL11B, ACP3, MAP3K13, PLPPR4, SMAD6, FGF5, CEACAM5, EFCAB6,
LINC00312, CYP2D6, ZNF821, ACSS3, TTLL5, HOMER3, PVR, TAGLN3, KCNJ15, SNCA, MAP2K5, TRIM48, TCL6, TGFBR1, ZC2HC1C, IRF2BP1, RAB6A, CLDN17, PLA2G10, CWH43, LRRFIP1, ATP2B2, SBNO2, EFEMP2

Decreased expression (100):
CCNO, CHMP6, GLS2, DENND4A, IFT81, CREB5, RETN, WNT10B, H2BC11, MRM1, ZNF141, BCL2L10, DDX6, STARD3, GIT1, TMEM212, RNF2, H1-3, ZNF423, CCNJL, PDPR, SDAD1, SAMD9, PIK3R2, RNF39,
H1-6, MXRA8, NID2, PTPRH, OVGP1, PODXL2, SP1, DNAH7, AMT, IFI6, IFNA14, ZNF197, CD53, MICALL2, FAM50B, MTERF4, RIN1, LSM14B, ENTPD5, GRTP1, ZNF124, SRD5A3, STAG3, SNTG1, NABP1,
CES3, ST6GALNAC2, DDN, MT1F, HIVEP3, TRDMT1, PRR3, BEX4, IMPG2, ZNF76, TNNI3, MAGEF1, RCBTB2, H4C4, WDR62, FAT4, MRNIP, KRT9, STARD5, ZNF74, TSC22D4, CYP27A1, ARID3A, BAG4, CA11,
ART1, GDAP1, FAM110B, ZNF358, LRRK1, PCOTH, ANKRD2, EXOC6B, FAM204A, ZNF768, PDE12, LAX1, ZNF10, GREB1L, MATN3, LMBR1L, PXMP4, TBX19, BCL9, LYPD3, PSMB9, SPTLC3, KRT8P12, H3C8, GPR19

Set: lobeline-5784
